Set: BRD-K90735586_5-PHENYL-4,7-DIHYDROTETRAAZOLO[1,5-A]PYRIMIDINE (Compound C)_AGS_6.0_h_10.0_um
Species: Homo sapiens
Database: Harmonizome dataset LINCS L1000 CMAP Signatures of Differentially Expressed Genes for Small Molecules
Set type: small molecule perturbation
Association: gene-small molecule associations by differential expression of gene following small molecule perturbation
Measurement: gene expression by L1000 assay

Increased expression (77):
1060P11.3, ARFGEF1, ATF3, AZGP1, CA2, CCL2, CD9, CDK14, CEP57, CFD, CHGB, CPA3, CPE, CRABP2, DAZAP2, DNAJB1, DPT, EEF1A2, EHD3, EIF4A1, EIF5A, F11R, FABP4, FBLN1, FKBP4,
GABRP, GAS2, HBB, HLA-DPA1, HLA-DQA1, HSPA6, ID4, IFI16, IGFBP2, IGL, ITM2B, ITPR2, JCHAIN, KRT13, KRT23, LITAF, LYZ, MAP4K4, MFAP5, MPO, MREG, MYBL1, NPIPB3, OSBPL10, PCSK1,
PDLIM3, PEG10, PON3, PPP1R3C, PSCA, PTPRO, RAD51AP1, RGCC, RGS13, RRS1, S100A8, SCGB2A2, SCRN1, SDC1, SGCE, SLC1A1, SULF1, TBX3, TFAP2C, TFPI2, TNNT1, TOX, TOX3, TPD52, TRAM1,
XIST, ZNF586

Decreased expression (44):
- ACAT1 (acetyl-CoA acetyltransferase 1)
- AGR2 (anterior gradient 2, protein disulphide isomerase family member)
- ARL4A (ARF like GTPase 4A)
- ATP2B1 (ATPase plasma membrane Ca2+ transporting 1)
- ATP8A1 (ATPase phospholipid transporting 8A1)
- CNOT7 (CCR4-NOT transcription complex subunit 7)
- CRTC3 (CREB regulated transcription coactivator 3)
- DHCR24 (24-dehydrocholesterol reductase)
- DLC1 (DLC1 Rho GTPase activating protein)
- EFNB2 (ephrin B2)
- ERBB2 (erb-b2 receptor tyrosine kinase 2)
- FASTKD5 (FASTK mitochondrial RNA regulator 5)
- FUT8 (fucosyltransferase 8)
- GALNT10 (polypeptide N-acetylgalactosaminyltransferase 10)
- HLTF (helicase like transcription factor)
- IL6ST (interleukin 6 cytokine family signal transducer)
- IPO13 (importin 13)
- IQGAP2 (IQ motif containing GTPase activating protein 2)
- KIF1B (kinesin family member 1B)
- LAMC2 (laminin subunit gamma 2)
- LAPTM4B (lysosomal protein transmembrane 4 beta)
- MAGED1 (MAGE family member D1)
- MFHAS1 (multifunctional ROCO family signaling regulator 1)
- NAV3 (neuron navigator 3)
- NQO1 (NAD(P)H quinone dehydrogenase 1)
- ODC1 (ornithine decarboxylase 1)
- PCDH9 (protocadherin 9)
- PLK2 (polo like kinase 2)
- PLOD2 (procollagen-lysine,2-oxoglutarate 5-dioxygenase 2)
- PNMA1 (PNMA family member 1)
- PSMD2 (proteasome 26S subunit ubiquitin receptor, non-ATPase 2)
- RPS11 (ribosomal protein S11)
- RSAD1 (radical S-adenosyl methionine domain containing 1)
- SFN (stratifin)
- SLC26A2 (solute carrier family 26 member 2)
- SMYD3 (SET and MYND domain containing 3)
- SQLE (squalene epoxidase)
- STARD13 (StAR related lipid transfer domain containing 13)
- TESC (tescalcin)
- TOB2 (transducer of ERBB2, 2)
- UCHL1 (ubiquitin C-terminal hydrolase L1)
- UGCG (UDP-glucose ceramide glucosyltransferase)
- WSB1 (WD repeat and SOCS box containing 1)
- ZBTB38 (zinc finger and BTB domain containing 38)
